Silenced gene: PPP1R2B
Species: Homo sapiens
Database: CM4AI KOLF21J CRISPRi Gene Perturbation Atlas, Harmonizome

Up-regulated genes (245):
YKT6, PIWIL3, OR2B2, CLDN14, THPO, NAPSA, XPNPEP2, DSG3, ACTR3C, FGF16, MUC6, TTLL8, FAM177B, GABRD, OR2T8, EEF1AKMT1, TMPRSS12, CFAP276, SERPINI2, TRIM77, UTS2R, SLC5A7, RNASE11, WDR97, CXorf58,
OR7C1, NUTM2B, RASSF6, DNAAF1, OXER1, PLA2G4D, MYH8, NLRP6, ASB15, C1orf167, GALNTL5, CPT1A, SH2D1B, KCNA6, ZC2HC1B, OVCH1, EMCN, RAB7B, CDH8, HLF, PBRM1, PRDM13, HMX1, SPMIP2, HAL,
NTN5, SLC38A8, RPP25, MISP, TAL2, BRDT, C7orf57, TCHHL1, OR14K1, ZNF534, EPO, GLUD2, TLX3, S100G, RAPSN, VWA5B2, ABCA2, GRAP2, FNDC9, TERT, ABT1, HNF4A, B4GALNT1, KISS1, SLC52A1,
SLC26A9, ATP11B, MS4A5, MELTF, APOL3, NBDY, GOLGA8K, TDRP, PRR22, GK, PPP1R3G, MLC1, KIF5B, FRS3, ANKS4B, OLR1, GTSF1, ENAH, GATA6, SDC2, NACA2, ST6GALNAC1, WT1, KCNRG, SLC30A2,
PTPRC, NEUROD1, PADI6, GMFG, C15orf62, PASD1, NAT16, LCORL, CALML5, MBNL3, ELOVL3, C1orf105, SLC26A3, CYP24A1, CCNO, WFDC10B, CRYGB, FOLR1, RRAD, MAP3K19, KASH5, NUTM2A, TMEM176A, CNTNAP3B, PRCD,
MAZ, LHB, FAM163A, PCK1, FAM86B2, SLC22A11, TYR, TAS2R50, LMX1B, SRD5A3, KRT15, GIN1, SPATA31C2, NXF1, TRIM29, NECAB1, SNTB2, ZFP57, PGLYRP1, ZNF662, DNMT3A, ADGRE3, CCN3, FRMD7, C11orf16,
KCNH3, PKD2L1, NPIPA8, TDO2, MBLAC1, OR51M1, FAM187B, PTGES3L, GJB5, ZIC4, ITPKA, ZMYND8, FANCC, MAD2L1BP, PTH2, SLC22A9, OR7D2, SLC6A3, ZNF596, SIGLEC16, S100A9, NXNL1, ZNF98, P2RX1, TAF9B,
MLH3, SUN5, ABCC6, PRKAA2, BAAT, NCAPD3, COPZ2, FAM167A, MPL, GJB1, CAPZA2, NECTIN4, ARSI, GH1, REEP3, CYP2D6, FABP1, LYVE1, AMY1C, DNAJC12, HKDC1, MRPL39, SPATA9, VPS26A, EMC6,
DEFB134, RTL9, ACKR3, NPY2R, MAMDC4, STMN4, SLC23A3, SLC35F1, RPL39L, C20orf202, SIGLEC5, FBXO2, EBI3, PNLIPRP2, ACR, ITGAX, IRF7, POPDC2, FCRL5, FGL2, GLRA1, GSC, COMP, TPSB2, SLC39A4,
UGT8, ABCG5, INSRR, SAMD15, GPR158, AKR7A3, NCEH1, GPCPD1, MYH13, DHX8, ZNF365, TLX2, ZMYND10, PTAFR, CD151, UBE2QL1, LTF, H4C13, SLC2A2, TRIM60
